Set: CPC001 HA1E 24H-pd 166793-10.0
Species: Homo sapiens
Database: Enrichr library LINCS L1000 Chem Pert
Set type: genes differentially expressed after treatment with a drug or compound
Resource: https://clue.io/

Up-regulated or higher (67):
- ACSL1 (acyl-CoA synthetase long chain family member 1)
- ALG12 (ALG12 alpha-1,6-mannosyltransferase)
- ANK1 (ankyrin 1)
- AP3S2 (adaptor related protein complex 3 subunit sigma 2)
- ASPN (asporin)
- ATN1 (atrophin 1)
- BCL2L10 (BCL2 like 10)
- BTBD8 (BTB domain containing 8)
- CALM1 (calmodulin 1)
- CAST (calpastatin)
- CD24 (CD24 molecule)
- CD320 (CD320 molecule)
- CEP76 (centrosomal protein 76)
- CHRM3 (cholinergic receptor muscarinic 3)
- CROCCP3 (CROCC pseudogene 3)
- CTNNAL1 (catenin alpha like 1)
- CXCL2 (C-X-C motif chemokine ligand 2)
- DLAT (dihydrolipoamide S-acetyltransferase)
- DNAH3 (dynein axonemal heavy chain 3)
- DNAJB4 (DnaJ heat shock protein family (Hsp40) member B4)
- DUSP7 (dual specificity phosphatase 7)
- DYNLT3 (dynein light chain Tctex-type 3)
- ENDOU (endonuclease, poly(U) specific)
- EPHX2 (epoxide hydrolase 2)
- EXOSC4 (exosome component 4)
- FBXO9 (F-box protein 9)
- FSD1 (fibronectin type III and SPRY domain containing 1)
- FZR1 (fizzy and cell division cycle 20 related 1)
- GLRX (glutaredoxin)
- GOSR1 (golgi SNAP receptor complex member 1)
- GYG2 (glycogenin 2)
- H2BC8 (H2B clustered histone 8)
- HINT1 (histidine triad nucleotide binding protein 1)
- HLA-DPA1 (major histocompatibility complex, class II, DP alpha 1)
- IER3 (immediate early response 3)
- IGHMBP2 (immunoglobulin mu DNA binding protein 2)
- ITGB1BP1 (integrin subunit beta 1 binding protein 1)
- KAT8 (lysine acetyltransferase 8)
- KBTBD11 (kelch repeat and BTB domain containing 11)
- KEAP1 (kelch like ECH associated protein 1)
- KRT8P12 (keratin 8 pseudogene 12)
- LMX1B (LIM homeobox transcription factor 1 beta)
- MLEC (malectin)
- NPHS2 (NPHS2 stomatin family member, podocin)
- NPR1 (natriuretic peptide receptor 1)
- NR4A2 (nuclear receptor subfamily 4 group A member 2)
- PCBD1 (pterin-4 alpha-carbinolamine dehydratase 1)
- PRR16 (proline rich 16)
- PTMA (prothymosin alpha)
- PTPN21 (protein tyrosine phosphatase non-receptor type 21)
- PTPRF (protein tyrosine phosphatase receptor type F)
- RBKS (ribokinase)
- RNF167 (ring finger protein 167)
- RPAIN (RPA interacting protein)
- RRP1B (ribosomal RNA processing 1B)
- SMARCA5 (SNF2 related chromatin remodeling ATPase 5)
- SMPD1 (sphingomyelin phosphodiesterase 1)
- SNX11 (sorting nexin 11)
- STK38 (serine/threonine kinase 38)
- SULT1E1 (sulfotransferase family 1E member 1)
- TCTA (T cell leukemia translocation altered)
- TMPRSS3 (transmembrane serine protease 3)
- TRAPPC13 (trafficking protein particle complex subunit 13)
- UBR7 (ubiquitin protein ligase E3 component n-recognin 7)
- WASHC4 (WASH complex subunit 4)
- YME1L1 (YME1 like 1 ATPase)
- ZNF10 (zinc finger protein 10)

Down-regulated or lower (62):
CAPRIN2, CNOT8, ABCE1, ABCB1, GUCY1B1, CLDN7, ANGEL2, NIPSNAP1, APC2, RADX, RBM48, EPHA7, ERG, COMT, BTF3P11, AP1M2, TBC1D4, CCL18, ATP6V1E1, CACFD1, CNOT3, DYNLL1, SOX11, EPB41L1, CRLF1,
HBB, ATPAF2, ATP8A1, BTNL8, GJB5, DDX23, C14orf93, ARHGAP35, DICER1, B9D2, GULP1, TCF12, ETHE1, CLEC16A, IFI44L, HMOX1, NTRK2, B4GALT7, BCAT2, HAX1, GSTZ1, AP1S1, ADH5, AGPAT2, ADAM18,
HLF, DNASE2, NOP14-AS1, GRM4, EN1, ACRV1, NIBAN1, DLEC1, MYCBP2, FAM120A, ADRB2, PTPRC
